Gene set: RIOK2 knockdown 96h PC3
Species: Homo sapiens
Database: Enrichr library L1000 Kinase and GPCR Perturbations
Set type: genes differentially expressed after knockdown, knockout, mutation or overexpression of the named gene
Resource: https://clue.io/

Up-regulated or higher (300):
KCNK13, CCDC82, PDE12, PTPN21, ZBTB6, ZNF770, USH2A, LBX1, PEX26, H2BC17, DRP2, CCL23, RAD51B, GCNT4, TDRKH, VWA7, FSHB, PDCD2, OR7E87P, AP4E1, ITGB1, KRTAP9-9, DHRS7, ZNF407, GRID2,
FAM13C, ADAMTSL2, LINC01587, LCOR, HLA-DRB4, PPARA, TBC1D22A, EPM2A, ATG3, SH3PXD2A, RAB9BP1, SNX13, ZNF81, HEXA-AS1, CYP2U1, OR2J3, NAT8B, ZNF280D, GRM7, GHRHR, PITPNM3, RASAL2, FN3K, OR2F2, RAD52,
RBM10, FGF20, TNR, FLJ13224, LOC100287483, RBM26, TMLHE, SYNPO2L, GCK, CLTB, MYO5A, WDR33, SPATA6L, PROP1, ZNF154, SLC25A6, ADGRB3, P2RX2, GAB1, ZNF132, STRN, VHL, SMIM2, CNOT4, ZNF674,
FHL5, ZPR1P1, MGC13053, GH2, MCF2L2, OR7E19P, SLC4A10, ALOXE3, GTPBP10, H4C8, ZKSCAN8, H4C7, HTR1A, UBE4A, KLRA1P, KRT35, SPICE1, PSMD5, ATF7, ZNF79, FAM135A, TMEM242, LOC100131298, BBS9, PURG,
CMKLR2, ZNF749, PCDH11X, H2AC16, SPINT3, ZNF480, ZNF710, TAS2R14, SCN11A, RPL36AL, SLC9A3, PDX1, ASB4, TRMT44, GABRR1, DUS4L, TREX2, TRPC3, ABCC9, SLC25A30, AKAP13, MOS, RPL24, TBX5, VENTXP1,
TLL1, HS3ST3B1, PQBP1, GARNL3, CRISP1, PPP1R3A, ZBTB7A, MTMR3, CC2D1A, PCDHA6, ANKRD26, FBXO4, LHCGR, FAM76A, CGGBP1, DRD2, ACR, OCM2, XCR1, NIPSNAP3B, KRTAP2-4, HCN4, DCAF17, LOC100127886, CFTR,
H2AC13, GPR85, LOC100505960, ADTRP, ASB7, ZCCHC4, CFAP43, TIGD6, TTC21B, RPS6KA6, NPBWR2, SMG7-AS1, LOC257152, SUGP1, PRDM5, FRAS1, FLJ20712, ZNF440, USP53, TECTA, CDY1, ZSWIM1, HNRNPA2B1, NOL12, AGFG2,
LRRC37A4P, PDE6C, SRY, ZBTB33, PPEF2, NOD2, MUSK, NPY4R, POU2F3, ZNF780B, SPRYD7, MKLN1, MRPS18C, ZFP69B, PDE6A, CNTN5, LATS1, SPACA1, SIM1, SLC6A2, TNNI3K, MCPH1, CLCN5, UTY, MAGEB3,
BPESC1, KIF26B, GTPBP1, ZNF345, DECR1, CDKL5, AVPR1A, EEA1, TPT1, OR11A1, CFAP68, ZNF80, HES2, NEK1, DIAPH2-AS1, MRTFA, DOCK9, SPAG11A, BRS3, PSORS1C1, MFAP3L, RRAGB, DDX28, SEC14L3, ZFP36L1,
BPNT1, OR7E24, TTTY2, OLAH, HERC4, KRTAP4-7, ZNF839, HPS1, FKRP, ASMTL-AS1, ANKLE2, PKD2L2, SCAND2P, SFSWAP, ADRA1A, POU1F1, AIMP1, EPB41L4A, RPL3, TLK1, SOS2, NAG18, NSUN7, RARS2, CD28,
ARHGAP24, CLCA3P, VPS50, CACNA1S, MTMR7, KLHL29, EDDM3A, PSD4, PPIAL4A, AKIRIN2-AS1, XPNPEP1, XYLB, AMELX, TLL2, IFNA8, ZNF695, KRR1, GLRA1, PKP2, SSTR1, TRPC5, STAMBPL1, KLF8, ZNF549, PSG1,
TNP2, CHRNB4, ARL15, DOP1B, TRPM3, AMELY, MROH9, FCGR1A, RAPSN, ANKRD36BP2, NOX3, H2AC14, H3C1, COL4A3, DKFZP434C153, RAVER2, ZC3H15, GNRHR, NDST3, ADAM7, SPATA31F2P, BAIAP2L2, AGBL3, IL36RN, GTF2H1

Down-regulated or lower (300):
ASPM, RPL26, MASP1, TEX15, RPS6, CCDC33, PCDHA9, NFATC4, PHLDB1, OR1F2P, BTN2A3P, CCDC134, KCNB2, EML3, GRK1, FAM182B, NUP214, CASC3, RUNX2, KIR2DL5A, GREB1L, RNPS1, C3orf36, SIRPB1, FAM182A,
THPO, LTBP4, HMGB1, F2RL3, TAAR5, RPS7, ELP6, KCNAB3, ABCB6, JPH3, SSTR5, KIR2DL3, APOL2, PRELP, ADGRE3, SLC5A2, LRP8, RTEL1, CSNK1G1, KCNA6, LOC100272228, HEYL, BMP8A, LPAL2, NHLH2,
DENND6B, MTMR10, GK2, MAN1A2, KCNQ3, NR0B2, SSX5, KIF24, RBM12, FGF23, SSTR2, PSRC1, PYCR1, ESPL1, ADAM18, CST8, KCNC3, ADGRG3, SARS2, ADAM30, ACTL7B, TACR1, ITGB3BP, CNGB3, TUBB7P,
BRSK2, KIR2DS5, RPL35A, USP22, H2AP, ETV7, GABRR2, FBXO5, TRPV5, TTC38, GNAT1, WNT2B, NR6A1, PGK2, SLC1A7, KCTD2, SMAD9, MOBP, IL3, PTGIS, MPPED1, CEP41, RPS20, ALPI, RIOX1,
ATP1A3, CHRNE, CETN1, GRIN1, KRT38, RNF126P1, ASF1B, RHO, ADCY10, RIBC2, OR2S2, E2F1, GRIP1, GRM1, HCRTR1, SPDEF, NPHS1, SPAM1, FOXL1, MTHFR, ELOA2, OR10H1, LOC100130354, LINC00474, MBOAT7,
CNIH4, FAM224A, SHCBP1L, SLC19A4P, EPHA5, KRTAP1-3, TMEM212, SLC34A1, FOXRED2, ZIC4, KCND1, CDON, MTHFD2, DCAF13, RNF17, RPL29, GLRA2, SOX14, PDHA2, MYL10, DPY19L1, ANXA2P3, HUNK, IKZF4, KCNC4,
CDC42EP4, NPHP4, GEMIN7, PRAMEF10, FAAP24, MKRN7P, SLC12A4, RAB40AL, SYMPK, FZD9, EPO, YWHAH-AS1, CD58, ALDOAP2, ADAMTS8, DLL3, C14orf93, QPCTL, KLHL1, SLC4A5, MEPE, CNPY4, STRA6, CYLC1, TP53I11,
CYP2A7P1, ETV3, ACTG1, GBX2, PCLAF, LINC02249, LOC100508797, TLE6, CHRM5, CSTF1, MTNAP1, ZNF324B, RCVRN, PLA2G3, MGAT3, POU3F4, OR2B6, HCRT, LYZL6, ONECUT1, KCNH1, CCDC70, RPS3A, RPS17, RSPH6A,
TRPV6, KIR2DS3, KCNJ14, HAUS5, C13ORF41, SHANK1, ADI1, UBC, SP3P, CABP2, SPANXC, TRIM17, GJA8, RORB, BRD7P3, SLC9A5, ADAM3A, HHLA1, ZNF473, CEACAM3, IFNA7, CRYGA, DUSP21, SCUBE3, DDR1-DT,
KIF21B, NAGLU, TRBV10-2, SMAD6, SCIN, MAG, DCLK2, TUB, KIR3DL1, CYLC2, OR10C1, OPRL1, C1QL1, MAP2K7, ATP2B3, GJB1, PFKFB4, DNAH2, SMCP, P2RY6, TRPC7, PDCL, CNTN2, PAOX, DPF1,
TFDP3, TMEM151B, ASIC1, IFNA4, SAA3P, MAPRE3, HTR6, TBX6, RGS6, TRIM46, ADAMTS13, KIR3DX1, SYNGR4, MON1B, KIR3DS1, PLEKHG3, HTR4, VPS37A, JRK, EXTL1, RGSL1, GRM8, ASIC3, EFCAB11, CDC25C,
PBOV1, TRAV8-3, ZFR2, OSM, ODF1, SH3BP1, ROM1, NCBP2, TSPY1, SPN, OR7C1, PTAFR, FBXL18, CCZ1, NUDT7, LILRP2, RAD54L, GOLGA8A, AHCTF1, GUCA1B, GLP1R, CDK2, KIR2DL1, SLC66A1, TBC1D29P
